Organism: Homo sapiens
Source: Harmonizome dataset CM4AI KOLF21J CRISPRi Gene Perturbation Atlas
Set type: gene perturbation
Association: gene-gene perturbation associations by differential expression of gene A following perturbation of gene B
Measurement: gene expression by RNA-seq

Increased expression (278):
SLC5A7, ASPA, C19orf67, ADAD2, GIMAP4, UNC45B, AVPR2, TRPV2, CYP4F12, PTGER1, SPNS2, ZNF324B, OPRL1, ASB12, C1orf53, CHRNG, WDR87, SCG2, GNLY, BTK, TSGA13, PCDHB9, OR2B6, MYBPC3, LILRB3,
KCNE1, DLX4, DPPA3, FGF9, CYP4B1, WFDC13, TSSK1B, DBH, GHRH, APOA1, ICAM2, OR4M2, AZU1, KCNK16, DNAH2, SPAG6, SPINK13, TBATA, IL2RA, MYO16, MRC1, ASGR2, TMC3, ATP1A4, RPEL1,
SLC22A9, CFAP53, PGM5, CHADL, SMIM32, DERPC, RHCG, OR1C1, SPATA25, ZNF705D, GATA3, GATA6, OR7D2, OSTN, ASZ1, STARD6, SMIM41, CPHXL2, SMIM45, RHEX, TMEM238L, GLYATL1B, H4C13, CCNP, ODAPH,
MPIG6B, ALKAL1, CFAP157, HJV, BLNK, ALG10B, GLIPR1L2, PCDHA6, RLBP1, LOC390937, ELAVL4, NRN1, COX4I2, SLFN11, UPK3B, CFAP74, MYO7B, TNFRSF13B, PCDHA7, KLHL30, MS4A13, GSC, S100G, PRR4, C6orf118,
MYH13, TLR2, NR1I3, CALCA, GAPDHS, C1orf87, CLEC12A, TMEM31, UTS2B, C11orf16, KLK6, CERKL, ZNF843, HCRT, MAMDC4, RSPH10B2, TEX12, CLDN34, PTPN20, SYNGR4, LRCOL1, ENDOU, IL17REL, CCDC152, KCNK4,
DMRT1, SMKR1, TF, S100A14, ANKRD63, FBXO40, PAGE2, PAGE4, HUS1B, ALDH3B1, MUC13, LMOD3, MAB21L2, HCLS1, SHISA8, KCNF1, AKNAD1, PTGIR, KLF9, LRRK2, MKRN3, TMEM61, SLC52A1, CIMIP4, SERPINA5,
NIPAL4, WNT7B, CPO, PF4V1, CD80, ASAH2, NAT16, ZNF471, ZNF831, RNF222, DRC7, ETV3L, GH1, ZBED6, GCNT3, SLX1B, IL10RA, OR2F1, HEPACAM, SYTL4, CFB, CGA, SNTN, GBX1, KLHDC1,
CPN2, RORC, MEPE, ORM2, NTSR1, CALML5, CALML6, CTSE, EFCC1, C9orf50, TSHR, FAM161B, ADAMTS18, C1QTNF7, GJD3, GJC3, BCAS2, TMEM278, BBX, CERS3, MYO18B, PCDHGB7, LHX8, CSGALNACT1, OVCH2,
ANKRD31, S100A6, ABCB10, FEN1, FBN2, PRPF18, GUCA1B, SLC4A11, ZNF574, NDUFB5, RHBDD3, PDCD6, PINLYP, DMC1, ZNF75A, NPC1L1, FKBP7, RLF, SLC35F6, SLC30A10, OR2AG2, HDAC11, CCDC63, IKBKE, WNT5A,
FKBP15, MAP2K4, SSTR2, FGF11, VWCE, RNF181, SEMA3G, NEFM, MED6, MRPL23, TBC1D17, MIMS1, ELAPOR2, TSPAN4, UGT3A1, GPR183, PCSK6, PRKD3, ADAMTSL3, CACFD1, AGA, CSTPP1, APOO, CNIH4, AIDA,
PCCB, DPAGT1, POU2F1, PGM3, TACR1, ATXN3, RGS6, ATP6AP2, PNPLA6, PCF11, UVRAG, C6orf136, IL12RB2, STAT3, CLBA1, TNKS2, PTPRO, COG7, CAMKK1, MRPL27, THOC3, CST3, XPC, AKAP13, SAP30BP,
EID2, ZNG1E, ARHGAP27

Decreased expression (113):
NAA80, ARSL, SLITRK3, NOXO1, DPYD, KCNMB1, LOXL4, SLC4A9, C10orf90, SPDYE6, ZNF296, TMIE, SLC8A3, CYP4Z1, ARMCX6, SPEGNB, OTX1, ARHGEF25, GPR22, PRODH, RASSF6, TPPP, RSPH6A, ZNF804A, NR4A2,
EMCN, CYP2E1, SGCG, TUBA3D, TBX20, POM121L2, TRHR, KLHL10, WNT4, PCDHGB2, TTC22, CFP, CHCT1, LRRC36, MPZL2, FBP2, PARP4, SMPDL3A, TIMM23, ZNF19, CRLF3, PIP4K2C, NECAB3, ZNF738, MYO1E,
CRLS1, SLC26A5, NME7, TRPM7, GPC3, PRR19, SLC26A8, IQCC, CCDC159, SLC34A2, DOCK5, DIS3, ADAMTS14, AMACR, CD2AP, ETFBKMT, ITGB4, ZNF624, EIF4G1, INMT, SHFL, NT5C3A, ADD3, SMIM10, UAP1L1,
SYTL5, ZBED3, RAB9B, ACVR1C, TRIM17, DYNLT5, CTDSP1, ATP6V1G1, DNAAF2, ACER3, ARHGAP10, SNRPB2, NANOG, R3HCC1, TIMP1, ZNF547, H2BC8, GNG11, FARP2, PPP1R15A, ERC1, XPR1, DNAJC8, SSR4, KIAA0753,
MASP2, BTN3A1, VPS16, TOP2A, RMND5B, CCDC186, GSTM3, DNAJC16, LYRM2, FAT3, ZNF667, FBXO33, TUNAR

Gene set: ATAD3C
ATPase family, AAA domain containing 3C.  (NCBI Entrez Gene Database, 219293)
